Bendroflumethiazide
Homo sapiens, Enrichr library LINCS L1000 Chem Pert Consensus Sigs

Set type: genes differentially expressed after treatment with a drug or compound
Resource: https://maayanlab.cloud/sigcom-lincs/#/Download

Up-regulated or higher (246):
ACAD8, ACAT2, ACSL5, ADGRG2, ADH5, AHNAK2, AKAP7, AKR1B10, ALOX15B, ANXA9, APMAP, APOD, AQP3, ATP1A2, AUTS2, AZGP1, BCHE, BEX1, BID, BIN1, BMPR1A, BST2, C3, C7, C9,
CA12, CA2, CBR3, CCL20, CCNF, CD320, CDCA4, CDH19, CDK2, CDO1, CEP57, CHD1L, CHEK2, CHI3L1, CHRDL1, CITED1, CNOT7, CNPY3, COA3, COL4A6, COL6A1, COL6A2, CP, CPM, CRABP2,
CRYBG1, CYB5A, CYTL1, DAPK1, DBI, DCHS1, DDX3Y, DES, DHCR24, DLG5, DMAC2L, DPP4, DTX4, DUSP11, DUSP6, DZIP1, ECM1, EEF1D, EIF1AY, EIF5A, ENAH, ESYT1, FAM111A, FAM162A, FBN2,
FBXW12, FCGBP, FHOD1, FN1, FTO, GABRE, GAL, GAREM1, GAS1, GDF15, GINS1, GPX3, GRK5, GSPT2, HADH, HAL, HEATR1, HELLS, HMG20B, HMGB3, HNRNPAB, HOMER2, HOXB2, HPGD, HSPA1A,
HSPA8, IFI16, IKBKE, IL11RA, IL13RA2, ITGA4, ITGB2, ITM2C, ITPKB, KANK2, KCND3, KDM5D, KIF20A, KRT1, KRT14, KRT23, LAPTM4B, LEPROTL1, LGALS3BP, LIN28A, LSM5, LTB, LY6E, LYPD1, LYPLA1,
MAGED1, MATN2, MCAM, MEIS1, MELK, MFAP4, MMP2, MN1, MYBPC1, MYL9, NANOG, NCAPD3, NDP, NDUFS6, NES, NETO2, NLGN4X, NNMT, NOTCH2NLA, NPTX2, NPY, NR2F6, NRIP3, NSG1, NUDT11,
NUSAP1, NUTF2, OIP5, OLFML3, OPHN1, OPN3, P3H2, PARK7, PCLAF, PDZK1, PDZRN4, PELI1, PFKFB3, PGAM1, PIP, PLA1A, PLA2G2A, PLAC8, PLCXD1, PLP1, PON2, POU5F1B, PPP1R3C, PRDX2, PRKCB,
PRKDC, PROM1, PSMD4, PTN, PTS, PUF60, PXDN, PYCARD, RARRES2, RBM34, REEP1, RERE, RET, RGS2, RPS4Y1, RRM2, SALL2, SCD5, SCUBE2, SERPINB3, SERPINB4, SETBP1, SLC25A16, SLC26A2, SLC30A1,
SLC39A6, SLPI, SNX7, SORBS1, SORL1, SPINK2, SPON1, SPON2, SPRY1, SPRY2, SPRY4, SQOR, SRC, SRD5A1, SRSF6, STAT6, STK10, SUB1, SYNM, TFAP2C, TFDP1, TFPI2, THYN1, TMEM106C, TMEM45A,
TNC, TPM2, TRAF5, TRIM22, TSPAN13, TSPAN3, TTC39A, TUBA4A, TUBB2A, TUSC3, UAP1, UGT2B15, UGT2B28, WFDC2, WT1, XPO7, YTHDF1, ZBTB18, ZBTB20, ZNF432, ZWINT

Down-regulated or lower (242):
RRAGD, F13A1, REEP5, ZEB2, NR3C1, CDK2AP2, GIMAP6, MEF2C, PRAME, TCIM, GREM1, CXCL1, KCNN4, MYO5C, ROBO1, CXCL3, PRSS21, PFN2, SERPINI1, KRT19, TTLL7, CLIC2, SULF1, IFRD2, CXCL2,
MAGEB2, CHST15, ADGRF5, CXCL8, GPER1, DAXX, DST, CPVL, SLC39A14, DMBT1, BASP1, MAFB, SCN3A, IDO1, BAMBI, PHYH, ANXA3, DNASE2, PCSK1N, RC3H2, COTL1, HSD17B11, LMO4, KIF14, GALC,
DDHD2, BAG2, MFAP5, PAWR, TESK1, MAGEA3, SAT1, RNF43, TLK2, HACD1, HNMT, ALDH1A1, MGP, MT2A, RCAN1, RBM42, P4HTM, SMAP1, GPRC5A, CAPNS1, SPEN, CXCL5, CDR2L, ENPP2, SERPINE2,
PELI2, SGPP1, LTBP2, POLG2, TFPI, MAGEA6, ELF5, LYN, LAP3, DRAM1, BAZ2B, CD93, JUP, NUPR1, PCK2, STC1, IL1B, ACOX2, GNAI1, GLUL, ZNF146, PMP22, CNOT4, PUS7, NAP1L3,
NOX4, MLF1, DNAJC6, SYT17, RAB31, CTTN, TOB2, TSPAN4, CALCRL, EIF2AK3, COL11A1, STK39, PRKCH, ASPN, PLS3, MICAL2, FMO1, RNF13, COL18A1, DKK3, DKK1, TNFRSF12A, SLC7A11, MT1F, HTATIP2,
MAGI2, SATB2, CYP1B1, NTRK2, NUAK1, KYNU, SOSTDC1, MYO5A, CHN1, PODXL, C2, DRC9, CD14, NMU, GRB2, MET, AKR1C3, CD44, IGF2BP3, EPB41L3, FUCA1, EVI2A, ALDOB, MAP1LC3B, AMDHD2,
BIK, ARL8B, ANXA1, SLC3A2, SPINT2, FAM171A1, NEBL, TPPP3, VEGFC, FOLR1, MT1H, ARHGEF3, LAMP3, ACLY, MT1E, HEXA, GLS, EPCAM, KRT81, GALNT3, CEBPG, CLIC3, DAZAP2, CLU, ERG,
GNAS, ODC1, RHOBTB1, LMO2, FCGR2A, CLEC2B, CDC20, MT1HL1, ID3, LRRC8D, COL10A1, KRAS, MMP12, EMCN, TREM1, PFKL, SYT1, CUX1, STK38L, TSPAN7, SMURF2, MT1G, TNFSF4, CEP350, RALA,
CHST2, RRS1, SOX9, CXCL9, ZIC1, ICA1, SQSTM1, ABCG1, GRIA2, DDAH1, MACROD1, PIGB, KRT7, WASHC4, SH3GLB2, ITGB4, ATP6V0E2, PICALM, INHBA, TNFSF10, VCAN, SGCB, ABCC5, CYBRD1, MYH9,
CIAO3, C5AR1, NPL, AOC1, EFHD1, CHPT1, MAPKAPK3, BRD2, TLR4, RAI14, LRIF1, SFRP4, IL6, SPOCK1, LTF, KLHL24, GADD45A
